Arginine Integrating E2F Set GSE111960 3
Homo sapiens, Enrichr library RNAseq Automatic GEO Signatures Human

Study: GSE111960
Set type: genes differentially expressed between conditions of a GEO RNA-seq study

Up-regulated or higher (250):
ZCCHC24, GPC6, PDIA4, IL27RA, SLC16A2, LFNG, IDH1, TNIK, ALDH3B1, S100A4, VIPAS39, MCM5, FOLR1, ABCB8, ALDOC, ARMCX2, AMOT, TUBA1A, RUNX3, NLN, SHOC1, GP6, ACKR3, ALDH1L2, TMSB4X,
ANK2, IDS, TMEM100, HAUS4, SMARCD3, NTM, BST2, RAB7B, GUCY1A2, PCK2, WFS1, HR, COL11A1, GLS, ABCF2, OLFML3, PDGFRB, SEPTIN6, MAP1A, CCDC80, ROBO1, ASS1, EPDR1, KLK6, REPIN1,
BCAT1, CXCL14, AGAP3, SDC2, MBNL2, IGLON5, TUBB3, HAPLN1, MAGED1, PLS3, MDK, RHOB, JUP, PALLD, PTPN13, DGCR2, SLC6A9, PBXIP1, RP4-800G7.2, UBE2L6, MXRA8, SLC7A5P2, INHBE, ZSCAN31, ADGRG1,
CRYAB, EDN2, BCL2L13, RASGEF1A, CALD1, TIMP3, MEIS1, FKBP7, COL5A1, TMEM63C, CNN1, QPRT, PLXDC2, ENC1, RNF150, SH3BGRL, LARGE2, FXYD6, HSPB1, DDR2, MN1, FZD2, PCDHB5, GSTA4, PLD1,
KRT80, ATP2B4, EPHA5, TPST2, TNS3, MLLT11, NQO1, ARHGEF40, EPHX2, LMBR1, LOXL4, STAT6, C1RL, OSBPL10, HBD, LDLRAD4, G6PD, CAV2, SSC4D, PCOLCE, MIR1915HG, KIAA0930, LGALS3BP, TENM3, TRIB2,
PCDHB12, SALL2, AR, CX3CL1, SERPINE1, RMI2, GYG2, UBBP4, CMKLR2, RIMS3, TRO, IL2RB, OXA1L, PCDH18, NUB1, STEAP3, NUMBL, SLC4A2, BMP5, PDLIM1, TMEM255A, GSTT1, ABHD4, PHF21A, SLC8A2,
SH3BP5, NRXN3, CREB3L1, EHD2, CLDN4, CA12, NDRG4, TRIM16, SYT12, COL3A1, LACTB, ZNF362, RHOBTB1, ZMYND8, GXYLT2, AQP1, PMEPA1, TRIM16L, CSDC2, C1R, CGN, SERPINH1, ALOX5, TUBB4A, COL5A2,
IGFBP5, DCBLD1, FAM13C, LRRC15, TEAD2, IFI6, UROS, ARL6IP5, GALNT7, NIPSNAP1, HEPH, TTC3P1, CAP2, MEIS3, TSHZ2, MTUS1, TRIM6, COL1A1, TTC3, LBH, NYNRIN, FSTL3, GBP2, ABLIM1, DEF6,
SYNPO, SLC50A1, VASN, KLHL4, HBB, BMF, MYL9, SLC2A12, GJA1, CUL1, DRC11, LGR4, CA11, KLHL5, GSTM4, DIPK1A, ZNF467, RP11-512M8.5, JPH4, LIF, PRICKLE2, TUBA4A, EDIL3, HOXD10, ARSI,
ENAH, CPA4, AJUBA, JAKMIP2, CLSTN3, PLOD1, TMEM132A, KREMEN2, CADM3, MISP, ZNF404, MMP2, SDC3, DHX32, FAP, SEMA3B, TGFB2, LOXL1, ZNF608, GALNT11, TP53, CYB561, SMARCA1, ROR1, ME1

Down-regulated or lower (250):
ARHGEF28, SYT10, SS18L1, CDKN2C, ABCA5, FAM111B, HEY1, MFHAS1, USP49, TMEM71, FOXO1, CYP4F25P, GABBR2, EPB41L4B, CRACD, ZNRF2, ANTXR2, CACNA1C, LIN54, CLCN5, RAPH1, CD83, HS6ST3, CCP110, ADAM22,
FAM222A, CCNE1, TMEM201, CHST2, TP73, CRTAC1, CACNA1B, ABHD17C, RGPD6, OSBPL3, PLEKHA8, FGFR2, ARHGAP20, RIMKLA, CHRNA4, OTUD3, IFT122, TMOD1, PLXNC1, IKZF1, ROR2, MTURN, CADPS2, FGD6, TIAM1,
ZDHHC23, E2F7, GDF7, COLEC12, IRF1, HUNK, SYT7, SPHKAP, NR4A3, ZNF704, C2orf72, RPSAP39, LYPD6, GLUD1, ESYT2, RP11-632K20.7, TRIM7, SGPP1, KLHL15, GRAMD1C, FGFR3, C7orf57, EML6, CCNE2, KCNG3,
TMOD2, HAS3, SLC30A4, AGAP1, NOS1, FAM184A, ACVR1C, DNMBP, PAG1, EGFR, MYB, FGF5, SKIDA1, CUX2, MAP7, DRAXIN, NEURL1B, HECA, BBOF1, DRD5, AFF3, PGBD5, CASZ1, NKD1, SP8,
HRK, NOTUM, MATCAP2, TAF4, GCNT4, CGAS, GNAO1, SP4, BICDL1, IL1R1, RAPGEF5, ACAN, KCNQ3, KIF5C, HIVEP3, PRRG4, SNX10, RP6-99M1.1, BCL2L11, KCNC4, GFOD1, FCHO1, SYNE3, HCN4, MAN1C1,
KBTBD2, MED12L, CMPK2, TTC9, EPHA4, NKX1-1, SHISA6, CDAN1, FST, SORCS1, SYT16, ANOS1, NHERF1, KHDRBS3, HIPK3, ITPRID2, PGBD1, NR4A2, RHOBTB2, MAP3K5, TACC1, CAMK2B, RHOU, BRME1, GRIK3,
CYP4F60P, PREX2, ST7, SLC37A1, MAL2, ARAP2, GNAL, PPP1R13B, PPP1R16B, ACSL1, PITX3, CFAP20DC, EYA2, CC2D1A, CCND3, POU2F2, MYO3A, DNAJC6, KIF13B, RAC3, ANKH, DGKH, RRM2, FGF4, SYTL3,
LEF1, CTNND2, KCNA3, MARK1, ADCY1, KLHL21, COBLL1, PCDH9, ARFGEF3, HDAC9, KRTAP4-16, EPS8, CHD7, ZDHHC22, ITGB4, DCLK1, WDFY2, FZD8, RELT, GCH1, LZTS1, LMO7, ATRNL1, OLFM1, TGFA,
SYNE2, DPY19L2P3, FAM81A, PLXNA2, MBOAT1, SLC4A4, PALS2, HOXA13, GRHL1, ABCG2, JMY, UNC5B, AKAP5, N4BP3, TM6SF1, SYT2, LRRC45, PEG10, MPP2, RIMS4, JAG2, AADAC, MYO6, RANBP9, ANO1,
KCNK10, NTRK2, BCL2, FA2H, SPSB4, PLCL2, DCLK3, NATD1, NXPH3, OSBP2, SEPTIN3, RBP4, SLC12A6, ARHGAP44, ELOVL7, SBK1, SYK, TMEM132E, PITPNC1, DDAH1, E2F1, CLDN1, ITGA2, CCDC85A, CLMN
